suramin sodium-7524
Homo sapiens, Harmonizome dataset CMAP Signatures of Differentially Expressed Genes for Small Molecules

Set type: small molecule perturbation
Association: gene-small molecule associations by differential expression of gene following small molecule perturbation
Measurement: gene expression by microarray

Increased expression (100):
- ADARB1 (adenosine deaminase RNA specific B1)
- ADPRM (ADP-ribose/CDP-alcohol diphosphatase, manganese dependent)
- AHSG (alpha 2-HS glycoprotein)
- AQP3 (aquaporin 3 (Gill blood group))
- ARHGAP1 (Rho GTPase activating protein 1)
- ARHGAP26 (Rho GTPase activating protein 26)
- ARHGAP33 (Rho GTPase activating protein 33)
- ARHGAP45 (Rho GTPase activating protein 45)
- ASAP3 (ArfGAP with SH3 domain, ankyrin repeat and PH domain 3)
- ATP6V0E1 (ATPase H+ transporting V0 subunit e1)
- ATP9A (ATPase phospholipid transporting 9A)
- C14orf93 (chromosome 14 open reading frame 93)
- CAMK2G (calcium/calmodulin dependent protein kinase II gamma)
- CAPRIN2 (caprin family member 2)
- CASP1 (caspase 1)
- CCNK (cyclin K)
- CCT6B (chaperonin containing TCP1 subunit 6B)
- CDC5L (cell division cycle 5 like)
- CEP290 (centrosomal protein 290)
- CFAP410 (cilia and flagella associated protein 410)
- CLIP2 (CAP-Gly domain containing linker protein 2)
- COX11 (cytochrome c oxidase copper chaperone COX11)
- CRYBG3 (crystallin beta-gamma domain containing 3)
- CTRC (chymotrypsin C)
- CYLD (CYLD lysine 63 deubiquitinase)
- CYP26A1 (cytochrome P450 family 26 subfamily A member 1)
- DAZL (deleted in azoospermia like)
- DCAF1 (DDB1 and CUL4 associated factor 1)
- DDR1-DT (DDR1 divergent transcript)
- DGCR8 (DGCR8 microprocessor complex subunit)
- DHX34 (DExH-box helicase 34)
- DHX35 (DEAH-box helicase 35)
- DRD2 (dopamine receptor D2)
- DUSP2 (dual specificity phosphatase 2)
- DVL2 (dishevelled segment polarity protein 2)
- ERMAP (erythroblast membrane associated protein (Scianna blood group))
- FBLN1 (fibulin 1)
- GLP1R (glucagon like peptide 1 receptor)
- GPR143 (G protein-coupled receptor 143)
- GRB10 (growth factor receptor bound protein 10)
- H4C4 (H4 clustered histone 4)
- HOXD1 (homeobox D1)
- KIAA0586 (KIAA0586)
- KIR2DL3 (killer cell immunoglobulin like receptor, two Ig domains and long cytoplasmic tail 3)
- LOC390998
- MAPK8IP3 (mitogen-activated protein kinase 8 interacting protein 3)
- MED16 (mediator complex subunit 16)
- MINK1 (misshapen like kinase 1)
- MMP17 (matrix metallopeptidase 17)
- NFIB (nuclear factor I B)
- NFKB2 (nuclear factor kappa B subunit 2)
- NFKBIB (NFKB inhibitor beta)
- NFKBIL1 (NFKB inhibitor like 1)
- NR5A2 (nuclear receptor subfamily 5 group A member 2)
- NRSN2 (neurensin 2)
- PAFAH2 (platelet activating factor acetylhydrolase 2)
- PCDHGA10 (protocadherin gamma subfamily A, 10)
- PIDD1 (p53-induced death domain protein 1)
- PLAGL1 (PLAG1 like zinc finger 1)
- PLK3 (polo like kinase 3)
- PLXNA1 (plexin A1)
- PRKAR2A (protein kinase cAMP-dependent type II regulatory subunit alpha)
- RAB35 (RAB35, member RAS oncogene family)
- RASAL1 (RAS protein activator like 1)
- RASAL2 (RAS protein activator like 2)
- RBP4 (retinol binding protein 4)
- RGS11 (regulator of G protein signaling 11)
- RNASEH2B (ribonuclease H2 subunit B)
- RNF19B (ring finger protein 19B)
- RNF8 (ring finger protein 8)
- SAFB2 (scaffold attachment factor B2)
- SATB2 (SATB homeobox 2)
- SCAF4 (SR-related CTD associated factor 4)
- SCARB2 (scavenger receptor class B member 2)
- SECTM1 (secreted and transmembrane 1)
- SERGEF (secretion regulating guanine nucleotide exchange factor)
- SFTPB (surfactant protein B)
- SLC5A2 (solute carrier family 5 member 2)
- SPHK2 (sphingosine kinase 2)
- SPOCK3 (SPARC (osteonectin), cwcv and kazal like domains proteoglycan 3)
- SPRY2 (sprouty RTK signaling antagonist 2)
- SRSF1 (serine and arginine rich splicing factor 1)
- SSX2IP (SSX family member 2 interacting protein)
- STAG3L4 (STAG3 cohesin complex component like 4 (pseudogene))
- STIM1 (stromal interaction molecule 1)
- SYT11 (synaptotagmin 11)
- TAF1C (TATA-box binding protein associated factor, RNA polymerase I subunit C)
- TBC1D2 (TBC1 domain family member 2)
- TMEM209 (transmembrane protein 209)
- TMOD1 (tropomodulin 1)
- TPK1 (thiamin pyrophosphokinase 1)
- TPP1 (tripeptidyl peptidase 1)
- TRIM14 (tripartite motif containing 14)
- USP7 (ubiquitin specific peptidase 7)
- ZC3H13 (zinc finger CCCH-type containing 13)
- ZKSCAN5 (zinc finger with KRAB and SCAN domains 5)
- ZNF589 (zinc finger protein 589)
- ZNF665 (zinc finger protein 665)
- ZNF76 (zinc finger protein 76)
- ZNF783 (zinc finger protein 783)

Decreased expression (97):
ABCA7, ACTL8, AGPAT3, ALS2CL, ANKFY1, APLP1, ARHGEF1, ASPHD1, BGLAP, BTNL3, C1QB, C1QTNF3, CAMKMT, CCDC71, CD79B, CHST5, CLDN15, DENND2B, DGAT1, DNMT3A, DPY19L1P1, DYSF, EIF5A2, EMSY, ERO1A,
F3, FAM110B, FANCC, FBXO22, FOXF2, GADD45A, GUCY1B2, H2AC14, H2AC8, H2BC14, H4C1, HLA-DMA, HOXA6, IFT70A, IRF1, IRF2, ITGA2, ITPRID2, KLHL21, KRT15, LAIR2, LINC00597, LMTK2, LOC100131510, LRIG1,
MAP3K8, MORC3, MTERF4, MYL5, N4BP3, NEIL3, NHERF2, NNAT, NOD1, NOS1AP, OAS3, OPA3, OR1D2, OR2H1, PCDHB13, PCDHB8, PCDHGA8, PITPNM1, PLEKHO2, PLTP, PRPH, PTGER2, RFX7, RIPK1, RP2,
RPAP2, S100A4, SDC3, SERPINA5, SLC20A2, SLPI, SRD5A3, STAB2, STARD5, TCP10L, TDRD1, TNFRSF11A, TNFSF9, TRAF2, UPK3B, VLDLR, WDR33, ZNF254, ZNF286A, ZNF419, ZNF468, ZNF606
